Organism: Mus musculus
Source: Enrichr library TF Perturbations Followed by Expression
Set type: genes differentially expressed after knockdown, knockout, mutation or overexpression of the named gene
Resource: http://www.ncbi.nlm.nih.gov/geo/

Up-regulated or higher (247):
Acp5, Actrt2, Acyp2, Add2, Agpat4, Ahnak, Ak4, Alas2, Alg14, Ano1, Anxa2, Anxa4, Anxa5, Arhgdig, Arhgef25, Arl15, Arl6, Arv1, Aspn, Atp10d, Atp2b4, B3galt2, B3gnt3, Bbs12, Bbs4,
Bcl2l15, Blvrb, Bnip1, C1qtnf12, Cap2, Capg, Cast, Ccdc6, Cdkn2c, Cecr2, Cela1, Cenpp, Cenps, Cenpw, Chml, Chrac1, Cirsr, Clec4e, Cops7b, Coq3, Cox8a, Crip1, Crip2, Crtap, Ctdp1,
Ctnnal1, Daam1, Dcbld1, Dcn, Ddit3, Ddx41, Deptor, Dffb, Dmtn, Dpp4, Dpp7, E2f2, Ecm2, Eid3, Etaa1, Etfbkmt, Fads1, Fah, FAM156A, Fam169a, Fancl, Fcf1, Fdx2, Fgd6, Gcsh,
Ggh, Glipr2, Gng3, Gpn1, Gpr101, Gpr150, Gpr52, Gpsm2, Gucd1, H1f0, H3c7, H4c11, Haus7, Hexd, Hint1, Homer1, Homer2, Htr2b, Ica1l, Ifi30, Ifna2, Il36g, Impdh2, Isg20, Ist1,
Itgb3bp, Kcnj13, Kdm5c, Kdm6a, Klf8, Krtap19-4, Krtcap3, L1cam, Lactb2, Lilra6, Lmna, Map2k2, Marchf8, Mboat2, Mc2r, Mecp2, Mettl21a, Mgll, Mgst3, Mir505, Mmp14, Mrm2, Mrpl46, Mrps35, Mss51,
Mtx3, Mycbp, Myl7, Myo1d, Ndufaf1, Nectin2, Nid1, Nipal2, Nqo1, NR1H5P, Nrarp, Ociad2, Omd, Otud1, Paqr9, Pbdc1, Pdia2, Pfkp, Pgm1, Phlda1, Phlpp2, Phospho2, Pip4k2c, Pir, Plek2,
Plp2, Prdx4, Prelid2, Pkd2, Prss50, Ptgr3, Ptk2, Ptrh2, Purg, Rab30, Rab3ip, Rbms1, Rgcc, Rmdn1, Rmdn2, Rmrp, Rnf128, Rnf25, Rpp14, Rpp40, Rps21, Rragd, Rxra, S100a10, S100a6,
Sbds, Scarna17, Sdr39u1, Septin10, Sfrp2, Sgcb, Sidt2, Slc18b1, Slc22a4, Slc25a38, Slc26a1, Nat2, Slc38a5, Slc4a1, Slc52a3, Slc66a3, Slc67a2, Slc6a9, Slc7a3, Slc9a6, Slc9b2, Snora21, Snora41, Snora65, Snord104,
Snord118, Snord15b, Snord35b, Snord38a, Snord42b, Snord73b, Sowaha, Sp4, Spata6, Spdyaos, St8sia1, Stard6, Sun1, Svbp, Sycp1, Syt14, Taf4b, Tbc1d12, Tceanc, Me1, Tigd2, Timcc, Timm22, Tlr1, Tmeff1,
Tmem144, Tmem47, Tmsb10, Tnfrsf14, Tomm5, Trappc3l, Trdmt1, Triap1, Trmt10c, Tspan15, Tspan8, Tspo2, Tstd2, Usp49, Usp51, Utp14a, Vamp7, Vasn, Vps72, Vstm5, Xist, Zdhhc2

Down-regulated or lower (198):
Aadac, Aass, Abca13, Abcd2, Adpgk, Afp, Ahsg, Prg3, Akt1s1, Alb, Aldh1a1, Aldob, Alox15, Alox5, Alox5ap, Ambp, Amy1, Angptl3, Ankrd22, Antxr2, Anxa3, Aoah, Apoa1, Apoa2, Apob,
Apoc1, Apoe, Apoh, Arhgap28, Arhgef6, Arl14epl, Arl6ip1, Arrdc3, Atp1b1, Bcdin3d, Bche, Bpnt1, C12ORF57, C3, C8b, Cadm1, Camp, Castor2, Ccdc68, Ccl3, Cd177, Cd274, Cd300lf, Cd3d, Cd63,
Cd93, Cldn1, Clec5a, Cpne2, Cst7, Cybb, Dach1, Ddx3y, Dgat2, Dgka, Dhdh, Dhrs3, Dram1, Dusp4, Elane, Epx, Erg, Fabp1, Fam107b, Fga, Fgb, Fgg, Fmnl2, Fmo5, Fmr1nb,
Foxb1, Foxb2, Gc, Gbe1, Gca, Gpr35, Gria3, Gsta3, Gzmb, H19, Hdc, Hhex, Hoxc6, Hp, Hsd17b2, Id2, Igll1, Il15, Il1r2, Il5, Inhba, Insm1, Insyn2b, Ipcef1, Irak3,
Irf2bpl, Itga1, Itga2, Itih2, Itih3, Itih4, Kcnj14, Kdm5d, Klhl6, Kng1, Krt8, Krtap4-1, Lcn2, Lin28a, Lrrc9, Ltf, Ly75, Mest, Mgam, Mia2, Mid1, Mir181d, Mir188, Mir328, Mir335,
Mir483, Mir484, Mir532, Mirlet7b, Mirlet7g, Mmd, Mmp8, Mmrn1, Mpst, Mrc1, Ms4a2, Ms4a3, Ncf1, Nr2f6, Nt5e, Oaz2, Olfm4, Orm1, Otc, P2rx1, P2ry12, Pah, Parp8, Pcp4l1, Peds1,
Pglyrp1, Plbd1, Plcg2, Plg, Plod1, Rbp4, Ppp1r1a, Ppp2r5b, Prg2, Prkcb, Ptger2, Pzp2, Rac2, Rgn, Rgs2, Sema6d, Serpina6, Slc22a15, Gda, Slc31a2, Slco4c1, Snord14d, Sntb1, Sox15, Spi1,
Srgn, Stag3, Syne1, Sytl4, Tac1, Tbx21, Tcn2, Tex29, Thbs1, Tlr6, Tmem50b, Tmem98, Tnfsf8, Lcp1, Trem1, Trgv2, Trim32, Tspan2, Ttc39c, Ttr, Uba5, Upk2, Uty

Set: KLF3 KO MOUSE GSE35592 CREEDSID GENE 2674
Study: GSE35592
